Gene list: RCOR1
Species: Homo sapiens
Database: Harmonizome dataset CM4AI KOLF21J CRISPRi Gene Perturbation Atlas
Description: REST corepressor 1. This gene encodes a protein that is well-conserved, downregulated at birth, and with a specific role in determining neural cell differentiation. The encoded protein binds to the C-terminal domain of REST (repressor element-1 silencing transcription factor). [provided by RefSeq, Aug 2011] (NCBI Entrez Gene Database, 23186)
Set type: gene perturbation
Association: gene-gene perturbation associations by differential expression of gene A following perturbation of gene B
Measurement: gene expression by RNA-seq

Increased expression (245):
ANKRD61, RGS8, FCRLB, RHAG, CSAG1, SCARF1, KLK12, C8orf89, SLC10A4, GRXCR2, OSGIN1, LIPC, OR2A5, C11orf16, HEATR9, MEIKIN, SERPINB2, TP53TG5, TAFA3, ZPBP, ANKRD42-DT, DRC5, HPGDS, PON1, FAM180B,
SOX18, AADACL4, PRDM12, FGD2, GSTT2, RIMBP2, MPP4, RXFP2, ZEB2, PGAM4, LRRTM2, FABP1, NANOS2, PPBP, SPINK6, OSR2, ELSPBP1, PTGFR, COPZ2, BSX, SPNS2, MOGAT2, KHDC3L, CD68, FABP12,
TRIM77, MUC22, ARSF, LMO1, SIGLEC9, HBA1, PDE7B, FAM216B, SLC22A13, TBATA, SSTR4, BTNL2, FMNL1-AS1, SPEM1, FMO3, FOXC2, ARMCX5-GPRASP2, KHDC1L, F5, MS4A5, LRRN4CL, DDTL, GPR35, TYROBP, ST6GALNAC2,
GREP1, RTL9, G6PC1, CCN6, TMEM271, GMCL2, SFTPA1, SPMAP1, YIPF7, PLB1, CLDN22, ATP13A4, CD300E, OR2A25, PRB1, TBX21, SLC22A10, TPBGL, COL20A1, NAPSA, IL36G, RAB44, VIT, KLRF2, APOBEC1,
PGC, GZMM, TPTE, NHLRC1, OR5B21, NR1I3, IRF5, SLC5A7, FAM181A, HGFAC, GCOM1, BAHCC1, LRRIQ3, HMGCS2, SLC52A1, C10orf71, F2RL3, NIPAL4, CD52, BTNL8, KLHL6, GP1BB, MYF6, RSAD2, CNTF,
GRIN1, EDN2, LRTM2, GPR12, TNR, SLC6A13, CLEC4C, CA5A, SLC38A8, MB, PDK4, LRRC24, OR52N4, MZB1, PHOX2A, ITGAD, RNF207, GFRAL, CCL15, MS4A8, SEC14L3, SLC22A24, P2RX6, COL6A5, MOS,
FSHR, EPHA10, ITGAL, PMP2, PLA2G4E, PRAP1, PCDHGA12, RASGRF1, OR14A2, ITPKA, DCAF8L2, LST1, HHIPL2, CLCA1, OR5A2, MS4A12, SLC10A5, THEM5, LY6G5C, LEP, OR3A1, GCM2, WNK4, CSF3R, KCNJ15,
DNMT3B, GAPDHS, CD48, TP73, IFT74, MEI1, SELENOW, TREH, SOS2, RBM23, SCN10A, MYO1G, CXCL3, PTPRB, RSF1, AK6, STK24, PPT1, NUDT17, SMOC1, SLC45A1, ETV5, MBLAC1, ZNF492, LECT2,
TBC1D28, EMILIN2, GLTP, E2F6, ZNF33B, DCAF4L1, CDC5L, THSD1, RHOB, HORMAD2, HAS2, MAP2K2, ECI1, SSPN, ANXA1, POPDC1, EPHX1, B3GAT3, NDUFB11, PTPRJ, DOC2A, NFATC4, SEL1L, RBBP5, ZSCAN26,
SLC9D1, ADPGK, CLPTM1, CD82, H2BC21, BCL9, USP14, FKBP4, TMEM131, ZNF215, PAOX, RGS17, PALB2, NDUFAF4, OR2AG2, PM20D1, HPS3, UBA6, SAMSN1, DPPA4

Decreased expression (100):
LRRC26, CELA2B, STAB2, GRID1, SLC46A3, SLC39A5, CHTF8, SYCP1, OXER1, CLCNKA, ADAD2, AXDND1, SLC16A11, ZMYND10, SPMIP11, ABCC9, BRINP2, TTLL2, PLIN4, SLC5A9, TXLNB, SLC37A2, HGD, KLLN, MYO16,
SLC45A2, PTPN22, SHC4, SCNN1D, PIRT, CLDN14, TMPPE, LINC02798, TEX29, C17orf113, CNGB3, PSKH2, GJC1, EBF2, SMIM1, LRRN3, KLRD1, SLC37A3, CDHR1, HNRNPF, TMEM91, SCCPDH, CORIN, VWF, PCDHGA5,
AP5S1, RGL4, TRRAP, ATP2B2, ARPC5, RPS6KB2, CRIM1, MLEC, S100PBP, WTAP, KMT5A, NDUFA12, PDCL2, ATG9A, RAB33B, RAP1A, GOLGA3, TLCD2, ADPRH, SH2D3C, CC2D1A, COQ3, DCX, GNL1, SLIT3,
NIBAN2, DHRS7, MMRN2, RCOR1, ANO5, GNMT, C1orf116, MSI2, ANKRD13D, CPSF7, BBS7, PLXNB2, ABCB8, BTBD7, NOS1AP, CDA, LHPP, SMARCB1, ZNF484, GLI4, MLYCD, RXFP1, TOE1, IDI1, ACTC1
